NPY1R knockdown 96h PC3
Homo sapiens, Enrichr library L1000 Kinase and GPCR Perturbations

Set type: genes differentially expressed after knockdown, knockout, mutation or overexpression of the named gene
Resource: https://clue.io/

Up-regulated or higher (300):
RPGR, NOSIP, SGSM3, PCSK2, SPTAN1, SP100, H2AC11, DGKG, ACTA1, LOC100272216, SPTLC1, NQO1, RUNX1T1, SPATA1, GDF11, ZFAND3, EPN2, RARS2, BTN2A2, GRM5, SCN7A, SQSTM1, SERINC3, GDI1, CASP2,
GRIN2B, CSNK1E, PRKAG2, ASCL2, ATP11A, SNAI1, MAP1A, MAGEB3, SLC38A7, ATXN7, CNOT8, BRD1, PTMA, SAP30BP, PRO2964, IFT54, CNGA1, MAPK14, PNPLA3, TMEM127, CD36, MZT2B, RPL35A, CEP112, OR2W1,
POLR2A, SMIM14, SERPINA3, DYNC2I1, ADAM18, HES1, FLJ22184, ANGPTL3, PPY, TAOK2, ARHGAP6, STAG3L1, TOR1B, ECHDC2, AFAP1, MTUS2, CDR1, MINK1, PRKAA1, SFRP5, SYTL2, EFNA4, SNX6, RABEP1, DAPK1,
MGRN1, SLC67A1-AS, NDRG1, IL12B, REPS1, TAX1BP1, CARS2, AGAP2, GJA5, NF1, S100P, P2RX6, MKRN3, MBTD1, CHD4, GNAZ, CYP2U1, TIA1, EPS15L1, PLK2, MPIG6B, PDGFB, DMD, RAP1GAP, DTWD1,
ADCY9, FAF2, PPBPP2, METTL5, VGLL3, RAB6B, UPK2, TSN, CCT7, ZBTB33, CBLB, ARL2BP, DGUOK, RIPPLY3, NFATC4, TPM1, TENT5A, FEZF2, RFX1, RNF32, LOC92249, EPHA7, HSPA2, KCNA1, KCNB1,
KCNV1, ACOX3, RCN3, IST1, SNX16, PDX1, GATA2, SMIM8, NET1, SCN11A, AMELX, PKM, VAMP3, PRSS8, ERBB2, DDIT4, ZNF355P, VN1R1, TNFSF12, ABCF3, HAUS2, B9D1, INTS3, ZNF304, DDR1-DT,
MMADHC, EGR1, ITIH5, SNX13, PDYN, FOXD2, MCF2L2, RXFP3, PTH, GRN, XYLB, CLTB, UTY, DDA1, CTNS, LOC100131825, FBXO46, PDCD6, CDK20, TTLL5, GGPS1, BLCAP, DNAJB5, ZNF768, FUT9,
MMRN2, ABCC5, DDX19A, SEMA3D, FAM204A, ATG5, METTL9, MAP3K11, KCNQ3, USP14, KRTAP2-4, CALM1, RPL23AP7, MTNR1A, TSC1, CCDC51, ZFY, CCL22, SLC2A11, SPRED2, RAB2A, DAPP1, SCIN, FKBP5, ZNF204P,
ZZEF1, FAM182B, ZNF205-AS1, PPARGC1A, EPB41L4A, CEP170B, CASZ1, BAIAP2, RGS1, POR, DLC1, CDH19, NR3C2, MST1, ANKRD36BP2, PCK2, ACAP2, KIAA0408, DSTN, THPO, DNAI7, PTMS, CARS1, PGAP1, COX5A,
RRN3, SRD5A3, SIPA1L1, GFRA3, FLT4, CORO2B, SPACA1, PREPL, SEC22A, MYEF2, TKT, NOL12, ARF1, GID4, KCTD13, TTLL4, GPD2, OR2B6, ZNF160, CASP10, CDKN2D, LOC257152, MYL9, B9D2, PPFIA1,
CCDC40, USP27X, CHD9, N4BP2L2-IT2, NDUFB4, CFAP43, PLA2R1, PNRC1, LOC100131532, HLCS, C5, DNAJC6, USP53, SNRNP200, C22orf31, LATS1, DARS1, RPS2P45, S100A5, EP300, ZFYVE21, RAPGEFL1, GFRA1, MTSS1, LOC647070,
ZNF12, RYR2, IFNA8, MFSD6, TTTY14, ZNF529, CCNG2, CDH7, SLC25A30, EHMT1, RNASEL, PSG3, CBY1, PPEF2, ZNF780B, PPP2R5D, ZNF446, JPH2, CC2D1A, SIX2, ITGB3, RIMS1, A4GALT, MAD1L1, LDAH

Down-regulated or lower (300):
ASIC2 NEUROG1 PDE11A PRKACG SLC29A1 DNAJB6 HMGA1 MYO19 CLDN16 CSTF2T SCAND2P NHLH1 JAK3 MLL4 KSR1 ACP2 KIF20B FNDC8 CTNND2 PCBD1 INO80D ZNF180 CDKN3 S1PR2 CDK1
TRMT1 PTGER3 GFER ROR1 MAGEL2 SLC25A11 RPL14 URB1 LOC100130331 TTC4 NPC1L1 PCDHA10 AKR7A3 CLEC1B NOP2 GNPDA1 LDHB MYBL2 COLEC10 CER1 PPAN BAP1 UBE3C CEP192 ZNF202
CCIN FGA MAGEA11 DBF4 NXT1 RPL9 IL25 BTF3 RFC2 PTPRJ CARD9 LOC730227 RPS6 OPRM1 RPL7A DEPDC5 LHX5 TMEM168 RPL39L ZNF280B NCLN SLC5A5 INF2 URB2 BRD7P3
F11 SYDE1 RPS15 CCR5 ZNF16 HTRA2 DCAF15 CSTF1 GLP1R HIRIP3 ZW10 SIX5 NUP93 MSH3 TOPBP1 RPL19 NSMCE4A CTRL GJA8 CTRC RPS16 B3GAT1 VNN1 GCKR CCNB2
SDHB MAML3 EGR4 SAMSN1 MRPS2 SRD5A2 MRPS16 CYP2B6 EEF1E1 CDC25A NALF2 LIG1 ZNF518A EXOSC2 LOC100506469 CYP2A7P1 INTS8 SIRPB1 LUZP4 SYCP1 ZBED5 OR2J2 CACNG2 RTCB RPL39
RAD54B TCP10L FFAR3 RHO KLHDC3 MCM5 SH3BP2 AHDC1 NT5M RPS12 MAK16 AMELY EIF2B3 MOS UBA2 TNPO2 ST3GAL2 SLC4A8 NOP56 KRT83 RPS2 LPAR4 NUP85 CPED1 SEMA4A
CYP3A7 RBMXL2 WDR62 FBXO41 FOXL2 RAD51 RPL13A TSR1 RPP14 EIF2S2 RPS24 MS4A5 CYLC1 SRSF3 OR2S2 AQP2 RPL15 TRAIP ROBO4 CIITA EYA3 RPS8 NCAPH2 SV2B RNF220
EXOSC5 PIP4K2A LGALS2 TRBC1 HFE TRPV1 ADCY1 MRPL40 SAGE1 CEACAM3 RYBP SLC18A3 GSN-AS1 PLA1A PPP3CB ZNF639 TMEM97 TEDC2 GZMK PHB2 ZBTB11 THUMPD1 AOC4P EFR3B TFCP2
RRH TEX13B ASPM MNAT1 KCNAB3 MAN1A2 RIOX1 LARP7 TOP3A CETN3 MCM2 SCNN1D BMP8A ITGAE PRR3 TRMT2A SLC24A2 COLGALT2 ATP1B1 DDX10 DNMT3B BRCA1 CELF3 RPL24 RPAIN
FCHO1 PKNOX2 BORA PDCD1 CHRNA10 CENPM GPR75 SPINT3 RPS20 CCDC30 RPL18 SURF2 LDB1 IL18RAP TNK1 MRPS27 PTPN9 POU3F2 RPS3A GEMIN4 HMGB1 CYCS C5AR2 GATA4 SLC16A10
MGAT4C NEUROD6 IGHG1 ADCY7 MTNR1B SLC25A22 HOXC5 DNAJC22 LOC81691 FANCG SLC13A2 ATP5PB SPART ABHD14A SNAPC4 BMP2K ZIM2 EXOG WDR4 APOBEC3B KIF2C NRF1 SERINC5 GYPA GJD2
SOCS1 IL23A ECE2 ZMYM6 FGF23 MED21 HTR1A SMC1A TAS2R7 ASMT RSL24D1 ARPIN ARHGAP5 EDAR KIF15 CDC42EP4 PNLIPRP1 KIF3B HNRNPA1 PKMYT1 SLC22A4 RPS29 UBR7 CHEK2 CHRNE
